# BRD-K89501960

Organism: Homo sapiens
Source: Harmonizome dataset LINCS L1000 CMAP Chemical Perturbation Consensus Signatures
Set type: small molecule perturbation
Association: gene-small molecule associations by differential expression of gene following small molecule perturbation
Measurement: gene expression by L1000 assay

Increased expression (396):
LIG1 PARL MDFI PSMD3 TBCB TRPC4AP CLSTN3 ACP2 SARS2 TINF2 TWF2 MMP14 GPRIN2 DOHH NDUFV1 CSK CCS RBM17 DDX54 PTGES2 KAT5 DCTN2 ZNF205 PKP3 UNC93B1
POLD2 COG4 ZNF768 NFKBIL1 RFC2 IER3 ARF5 EIF2B5 MECR MYO15A PPP1CA PAQR4 MUC6 VAPB TMED9 FAM32A PNLIPRP1 ZNF787 TCF25 AP1G2 SYMPK SLC12A4 PRAF2 PPP2R1A CORO1B
BBC3 FIBP CCDC85B PRPF19 FBL ARL6IP4 LSR B4GALT7 EPS8L2 KCTD7 CDK10 PGLS USF2 ERCC2 ZNF282 PSMD13 ARPC1B MGAT1 ACTR1B RECQL5 FASTKD4 DAPK3 GPR137 NHERF1 LRFN4
PADI1 SLC22A17 PUS1 MSL1 PSMB5 TAF15 WHR1 BRMS1 ACAD10 CD151 OGFR SCMH1 GTF2H4 PAK4 POLR2E LPCAT3 CCND1 RBM42 GNL1 TELO2 SLC37A1 B4GAT1 RPS6KA4 B9D2 GSTP1
PAFAH1B3 MMS19 LIPE PNKP ZNF821 CHD8 PLPPR3 RETSAT FUT2 COPS6 RNPEPL1 SIX5 CHERP AGAP2 EPHA1 LRRN2 TCTN2 TMC6 ASH2L GPR162 SIRT6 PRMT1 ERCC1 TOP6BL BEX1
VARS1 NADSYN1 DDAH2 PICK1 MTG1 GFUS TUT1 JMJD7 GPX1 RRP1 MRM1 BARX2 CAPNS1 GMPR2 HOXB3 FASTK ACOT11 TPPP PITPNM1 U2AF1 PCDHB6 NT5C CCL17 AATF SALL2
HSPBP1 DPP3 FUZ ELAVL3 NFKBIA SLC7A10 PSMC3 AMDHD2 LRRC61 TSR3 ZNF646 RNF126 ARHGEF1 SLC9A8 HRAS PCDHGA9 ADA MKRN3 DAXX ETFB ADCY8 VRTN IQCC DDX56 ASIC4
SDK2 RALGDS SNF8 PVR TFF2 DEAF1 C1orf216 PLTP GET1 POLG SSH3 SLC6A11 ALDH3B1 CERS4 EIF3K PLCH2 ZNF16 GIPC1 RRM1 B4GALT2 PEX16 PUF60 ROM1 RAPSN FPGS
CGREF1 EGLN2 IRF5 PIGO AARSD1 VPS9D1 FLII MAN2B1 PNPLA2 DGLUCY RUVBL2 ELOVL1 FLOT2 RIC8A PCDHB13 PMVK FBLN2 MYL10 ZNF219 ADORA1 ABCB8 A4GALT GSDMD ETHE1 NINJ1
TMEM147 INTS5 RNF121 RANGAP1 PHLDB1 DNM1 RAC3 MPI POLL SLC12A9 STARD3 TCOF1 TAF10 NMT1 SASH1 PRMT5 GOLGA2 TMPRSS11D LRP4 MVP CARTPT BEX3 MZT2A LRFN3 PLCD1
ARFIP2 QTRT1 GIT1 RANBP3 EIF3F EPN1 POFUT1 FARSA TOX4 EFNA3 BLTP2 ATP6V0E2 PCDHA3 TMBIM1 MC1R IMPDH2 PDAP1 TBKBP1 SNRPA LMTK1 OPLAH SMARCE1 SMG5 TMPRSS11E TICAM1
POLR2H LMNB2 CRH LILRA3 PLXNB1 BABAM1 NIPSNAP1 THAP3 CCDC9 NLE1 RCC1L DENND5A PPAN ITPA PLCB2 NDST1 LIPF GNB5 CEP131 SLFN12 MAPK11 MLST8 SUGP1 B3GNT4 TOMM40
MLXIPL NAP1L4 CRNN FKBP6 ATAD3A CACNG5 ALOX15 BCL2L2 ZC4H2 RUNDC3A CPSF1 PRKCD ECSIT ABR ANXA11 ARHGAP44 COX8A C3orf18 FKBP10 RNF122 ADCK2 WDR18 HGH1 AAMP IHH
EVA1B PLD2 TNFRSF10C MYBL2 ILK PROCR TUBB3 STK11 CLIP2 APC2 SGK2 UBE2S NASP MT1E TALDO1 TJP3 AMBRA1 CAPN1 OGDHL UBE2Z PIEZO1 ARAP1 FGF17 TSC22D4 FAM131A
SLC8A2 DTX2 CPNE1 SCRIB ARHGAP45 TMED1 ZNF133 SLC61A1 CLEC10A MYBPC3 VPS13D NDUFS8 ZFTRAF1 DDB2 SAMD14 MNMIP1 NUDT18 NDRG2 MRPL12 HNF1A SH2D2A YEATS2 RIN1 NOP14-AS1 EVPL
REEP2 CIB2 NIT1 MCF2L RNF31 CLCF1 OMG TSSC4 AKR1A1 ARMC6 PSD FUS TGM1 KCTD17 NAT9 NSMF ERAL1 KCNH4 SLC38A12 VPS51 CD82

Decreased expression (215):
CDC14A, CHD1, GSTA3, SNX29, SLC12A1, HBS1L, PPM1B, HNRNPA3P1, CBLL1, POLR2B, OGT, MINDY3, HS3ST3A1, GNMT, NEK1, AZGP1P1, PPP4R2, CYP39A1, LGALS3, ACSL6, PCGF3, ZNF550, MLLT3, HSD17B6, PARM1,
REPS2, SMC5, TRAF3IP3, PIKFYVE, PSMD12, DCHS1, MTM1, EOLA1, GFOD1, VLDLR, SNX16, GYPA, VPS13A, CUL3, PAH, SAP30L, MBL2, CHML, SPTLC3, ENTPD5, MOSPD1, GAPVD1, CMKLR2, ATAD5, GOLGA6A,
RAP2C, IL2RG, HGF, NAA35, GHR, SYN3, RUNDC3B, MCCC2, KCNJ1, PLS3, PUM2, UMOD, OTUD4, OR2J3, SCN7A, CLK4, ATG2B, MACO1, GPR88, ATG4A, SGMS1, RUNX2, ADH6, ACTL8, TOPORS,
RYR3, GNE, ITGAV, GPATCH2L, RGS17, RAPGEF5, SCN9A, CASP6, NR2C2, PPP6C, ROBO1, SMIM7, FECH, CYP4A11, JAKMIP2, DIO1, APOOL, MAGEC3, ZNF471, SCAI, KCNAB1, MTHFD2L, IDS, ARB2A, GABRA2,
CNGA1, JCHAIN, SAR1B, MBD1, OR2J2, TRIM10, SOCS2, FBXO28, PGM3, KCNMA1, RB1CC1, PCYT1B, UBE2K, EMP2, CDKN2A, GPR22, TSPAN3, ATXN1, MINPP1, SPTA1, MECP2, ACSS3, PDE5A, EPHA5, GRK4,
KPNA5, HMBOX1, PEX13, PACC1, ARL15, SMAD9, KLHL20, PAQR3, VPS53, STAB2, EOLA2, AREL1, SMG7, HERC4, DNAJB14, CCR4, CDH11, PRPF3, MYH15, DIAPH3, IFI44, EVI5, TEK, HEXA-AS1, TGFB2,
EPRS1, TCP10L, POLG2, HOXD1, C9orf78, TVP23B, ACADSB, TBX5, MERTK, ZBTB11, FABP1, GRM7, STK3, ATP7A, REST, CYSLTR1, SMC1A, SEL1L, GLRX2, G6PC1, SKP1, MBTD1, ATP5ME, KNG1, SPAST,
MYCT1, CHRM2, AFM, SLC2A2, SLC30A1, SLC12A2, SAR1A, PRR15L, ITGA1, PPEF1, CRHBP, PANK3, TMOD2, ZKSCAN8, PTPN4, CD5L, QPCTL, CDADC1, YIPF4, AQR, FUBP3, TUBAL3, TKTL1, NOAZFP, UBE3A,
DKK1, ZNF223, FMR1, PARP11, PIAS1, PSMC2, COL8A2, UBXN4, HAUS6, STAT1, ROCK2, RABIF, EIF3E, PPIP5K2, GPC5
